Organism: Homo sapiens
Source: DSigDB (part 2 of 2)
Evidence: expression signature from Connectivity Map microarrays

Up in MCF7 cells, continued:
DNAJC12, SCML1, SBF1, SLC66A2, MLF1, MAPK8IP1, CDC42EP3, RAB8B, SAR1A, PMP22, H2AC16, AHI1, CHST12, H3-3A, GDPD5, SLC25A4, MLXIP, EPPK1, GOLPH3L, MERTK, NUDT4B, VRK3, HSPA12A, HPCAL1, RBM38,
RGL1, MOSPD1, ABHD3, KIF21B, ASMTL, TUFT1, NEK1, CYB5R1, MIA3, VCL, STX5, TIMP3, SRGAP2D, FN1, IFT88, GCHFR, LGMN, RNASE4, TRIM23, TUBB4A, SNAI2, LSS, NFIL3, PCYOX1L, BACE1,
MITF, FYN, TRAFD1, SWAP70, LCMT1, CORO2A, RAB29, INSIG1, PMM1, AHNAK2, BBS4, PLGLA, EXTL2, STAT3, SYNE3, ID4, RTF1, RPL3L, RSL1D1, TNFSF9, HDAC3, RALGPS1, ATG4A, HBEGF, CAVIN1,
IFT22, VDR, MT2A, WBP2, ATF7IP2, TMEM120B, HPS5, SPATA2, TDRKH, MARCHF2, SLC26A2, JAKMIP2, FGFR4, PLA2G15, TBC1D31, USP2, SYT11, WWTR1, CFAP20, SLC30A1, STOML1, MBNL2, DNAJB4, LOC100507577, HECA,
SREBF1, EAF2, CDKL3, WDR19, CCNE1, CYP46A1, MAN1C1, FLNB, MOSPD2, ZNF180, AVPI1, MMD, SECISBP2L, STK17A, SNAPC4, DPH3P1, IFT20, FBXL2, HERC1, PPP1R15A, NCOA3, COTL1, AKAP13, MKNK1, ORC4,
NUP62CL, MICALL2, ADGRE5, SLBP, INPP5B, DENND3, ANXA1, F2RL1, SELENOP, DEGS1, DYNC2I1, SNAI1, H1-2, CDKN1A, SLC35A2, AAMDC, SRGAP2, IDI1, STAG3L1, DRC9, KLHL24, ETHE1, FOXN3, SLC33A1, CERK,
PIP5K1C, RAB11FIP1, WASF1, ING1, IRF6, ZER1, PPM1E, SPSB3, C1GALT1, H1-10, ZNF204P, CEP76, PI4K2A, UBE2H, NEAT1, FLRT3, H2AC12, SFXN3, RAB11FIP5, TRAK2, HDAC5, NPC2, PDP1, MGAT2, C8orf60,
MSH5, CTR9, H2BC7, MXI1, FKBP1B, RAI2, TLR5, KCTD5, ABHD18, STARD5, USP33, H3C10, CTSV, CALM3, H2BC10, DOK4, CLGN, AHR, WDCP, ARG2, LOC100996792, H1-0, ERV9-1, MAPRE2, SAPCD1,
SGK1, CD59, PITPNA, SPTAN1, SMIM8, SCPEP1, ELMO2, BTG1, IPO13, SNX1, GCA, FBXL18, ARHGAP45, PRKACB, GMCL1, SLC30A3, PELI1, CCS, DNAJC6, MIR612, MBOAT2, CAST, RUNDC3B, PER1, RPGRIP1L,
LYST, CLP1, THAP10, ZCCHC14, BBOF1, HIP1R, ZNF211, NPC1, MT1HL1, ENO2, GNE, CALM2, ANKRD46, PTGES, SEL1L, CHEK2, FZD5, MTM1, HSDL2, CEP70, NARF, KLF5, SLC6A8, AP5Z1, BCL6,
ABCB9, IFIT1, PMEL, NDRG1, SLC16A10, H2BC6, TNFAIP8, LUZP1, KIF3C, LIMA1, EPHA3, SSBP2, ST3GAL5, TBPL1, ZNF324, RFC1, EPHB3, CTSK, ASAP3, CKB, TSNAX, GOLGA8IP, POLB, GLCE, STX12,
SEC14L1, GMPR, MT1X, PRRG1, HECTD3, ZNF23, POGLUT2, LOC644172, TXNIP, ATG2B, HYAL1, RNF41, PDE4DIP, WDR47, DMXL1, AGTPBP1, DGKD, DIXDC1, EHD1, IMPA1, TBC1D2, C2CD2L, IFT25, ADD3, SOX15,
LOC101060429, CTNS, ABHD6, JAG1, TPMT, OASL, TBCCD1, PLPP1, TPST1, MIR4738, CFAP44, ANG, TPST2, BMAL1, ZBTB18, LRRC49, LMNA, RMC1, TRIM52, CYLD, CTH, BMP7, BIK, GSN, SCAPER,
TMSB15B, DNAJB1, IFNGR1, RAB3A, RCBTB1, DLX2, ARHGAP26, LOC157562, WDR7, ZNF10, WHRN, NDRG4, SYNM, MANBA, SMTN, CCND3, SYNGR3, CD302, PRKCA, PDLIM5, KLHL26, ACSL1, SIRT4, ATG2A, ANKRD27,
PLXNA3, H2BC21, MATCAP2, PHF20, TACC1, RASA4CP, MAN1A1, MAP1LC3B, PLAC1, RGS2, ACYP1, NXN, ZNF217, ACOT7, FAM117A, EFNB2, SUN1, PADI2, NES, LGALS1, DHRS2, PPP1R3C, RTN2, RASA4, MEIS1,
STX2, HIC2, FA2H, UBAP2, MCOLN1, TBC1D8, DNMT3B, SNN, SLC9A6, XPC, ACSF2, MAP7D1, SLC17A7, ARL4C, TBC1D3P1-DHX40P1, HSPA13, SPATA7, PACSIN2, ZBTB43, ARHGEF10, DIPK1A, PCYOX1, CCNE2, SH3GL3, MED20,
TENT5C, JRKL, IGFBP3, INSIG2, ABCA7, EFNA3, TK1, TJP3, ZSCAN32, RPS6KA2, ANGPTL4, RASA4B, NME7, LARP6, TRIM2, RND1, CRISPLD2, CORO1A, PRKAR2B, NBEA, SGPP1, KANK2, SHOC2, SENP5

Down in PC3 cells (1133):
RREB1, DSN1, PTPMT1, RBPMS, NBN, TRIB3, PON2, INAVA, BCL2L2, CDC25C, TMEM223, ARPP19, ARFGEF2, CDC5L, TRIM68, NDUFAF4, PDS5A, FERMT1, MRPS2, PCGF1, RNF220, MX1, TVP23B, SCAF8, GINS3,
CDK13, MRPS30, ELK3, BNC2, PRMT3, OPA3, TDP1, ZMYND11, U2SURP, PLEKHF2, RBM39, CDK2, ADCY7, MDFIC, MIR3620, ENO1, RARG, NUP62, SNRNP35, NME6, CUX1, TPX2, GTF3C2, GTF2IP1, CBR3,
NCOA6, REPIN1, GPRC5C, N4BP2L2, SMARCAL1, CNOT2, RHOBTB1, AZI2, CTPS1, PTBP1, PEX14, TIA1, ZMYM4, ZBTB14, EEF1AKMT3, SRPRA, ESM1, TRPM2, LRRC37A3, ADNP, MTRF1, STAT6, SLC23A3, SLF2, STRN3,
ESRP1, LRIF1, PHF2, CCZ1B, ABCE1, RRS1, EIF5A, UBXN4, PPP4R3A, HOXA10, LOC100093631, CTDSP1, CD58, C1GALT1C1, FNTA, DMAC2, SP2, TOP2A, FAM193A, ZNF207, SERPIND1, LRRC41, DIDO1, VPS72, USP21,
THOC6, TRIB2, AKAP10, C17orf75, UPF2, DUSP12, USP16, SNORA70, CLPX, PDHX, SMG9, SCRN1, PIGC, PQBP1, COMMD3-BMI1, SLC38A1, NR1D2, SINHCAF, SRC, AMACR, CCDC22, THAP3, EXOSC8, SYNCRIP, CASP4,
TGFB2, PEF1, CLN3, GLMN, CNOT3, UBE2Q1, HGSNAT, TTC31, HMMR, DNAJC22, CETN3, POLR3B, FEZ2, TM9SF1, MOB4, PXDC1, PIGV, CTBP1, LSM14A, USP1, TSSC4, IRS1, CREBBP, STAG2, UBE2C,
RNF14, INTS3, CDKN1B, POLD3, GALNT3, CCNA2, PARP12, HOMER3, ZNF184, CRCP, URGCP, CKAP4, TMEM87A, HMGN4, YTHDF2, SLC25A13, KDM3B, NBR1, POLR3E, SYPL1, CCZ1, RBM41, JADE1, ZMYM6, SMARCB1,
ST7-OT3, MICALL1, C10orf88, PLAUR, ZZZ3, RRN3P1, RBMX, STXBP3, IFI16, APOBEC3G, NAXD, CAPRIN1, PPWD1, ZNF576, TGFB1I1, AP5S1, HS3ST3A1, LRRC8D, WDR43, PRRG4, ERGIC2, TIMELESS, PPP1R8, RNF7, DHRS3,
ZNF274, LTBR, DNAJB14, DNAJC2, WDFY3, ZMYM3, GEMIN4, RCHY1, XPO1, TAF9B, DCAF8, SP3, SLC11A2, VGLL1, NIP7, DHX35, LGALS8, SRSF8, PNISR, HSPB8, CLOCK, TAB2, ALG13, CAPN2, ELF4,
OTUD4, VEGFA, CHURC1-FNTB, KAT7, SETD2, QRICH1, DCAF15, PFAS, SRSF4, RIF1, LOC100505991, SIDT1, RABL3, BCL2L2-PABPN1, RABIF, ENOSF1, RPIA, MSL1, C1QTNF3-AMACR, ZNF248, MANEA, MPZL2, RBFOX2, ZNF26, TOPBP1,
PSMD7, SDR39U1, ARF1, PKNOX1, HNRNPR, SMAD1, PUM3, PAXIP1, KBTBD2, GAR1, CCNB1, GIN1, ZNF652, TMF1, GEMIN6, SMARCD1, YWHAH, DPH1, MEIS2, PHIP, SPRY2, CHEK1, USP7, DNAJC17, SGCE,
FBXO28, FUBP1, TMEM222, BCL2L1, POT1, SERPINB8, CDC7, GATAD1, YJU2, BNIP1, PLEKHA2, CTCF, PPIF, DELE1, CLINT1, LINC00273, SRRM2, PUM1, TMPO, ZNF16, CUL5, MVB12B, PRC1, ZFR, METTL4,
RRM1, RPP38, LARP7, C1orf216, BRD1, GATD3, RBM23, KAT5, COQ7, TTK, PCGF2, CDK12, SPIN1, CYREN, NHEJ1, UCK2, ZNF573, IL4R, CYTH2, MMACHC, SLC7A11, RAB11FIP2, TMEM156, SRSF7, HARS2,
DSC2, MTMR1, ZNF804A, LXN, CXCL2, BCL7A, TMA16, KPNA1, SPDEF, POLR3C, SLC35F6, RWDD3, TLK1, NLRX1, CHST3, HPGD, HCFC1, BRF2, BMPR1A, SEPHS1, VRK2, ARHGEF5, NFE2L2, TRMT2B, CRTC3,
TRMT13, COIL, FAM216A, GRAMD2B, MAPK13, DEDD, SOS1, FAM111A, AURKB, RNF6, COCH, SLC25A24, PRIM1, RACGAP1, SPOP, TRIP6, IL27RA, GOLPH3, KEAP1, PSMC2, MED1, RGS19, PLPP3, MID2, TCERG1,
SEPTIN8, EAPP, SRSF5, YEATS4, NIPBL, LOC100630923, INCENP, PTBP2, SOCS6, SERPINH1, NCF2, TSTD2, PDS5B, HIRIP3, FADD, TMEM267, PLEKHA6, ARMCX5, GMEB2, SH2D4A, SYDE1, KBTBD4, NSD1, LOXL1, FNBP4,
BAZ2B, GPR87, SNUPN, USE1, KIF2C, TNPO2, ZMYND8, F2RL1, MID1IP1, PIAS3, MPHOSPH9, PLK1, ZNF148, SENP6, REV1, MROH7, TMED5, ZNF24, SMARCE1, ADO, FLOT1, OARD1, AGK, TRMT11, TOE1,
GTF3C3, ANGEL2, RBM15B, MED7, S100PBP, TRIM16, SETD1B, MBTPS2, MAGED4, ALG6, SMAD3, DLG5, JAK2, XRCC4, MALL, GABPA, USP22, SNAPC5, MIR3658, SPAG5, EOGT, CIAPIN1, NCOR1, PARP4, SREK1,
WARS2, GSPT2, LIF, ECT2, C7orf25, RPRD2, SLC2A10, EMG1, MKI67, NMI, UBE2L3, ZNF226, P2RY2, MARCHF7, NUPR1, MRPL42, QKI, ACOT1, DARS1, PCNT, SUV39H1, SART3, JRK, ZBED8, WAPL,
ZNF692, ZNF107, ALG8, GJB3, EXOSC10, E2F3, TMEM11, TRIM44, ZBTB38, C12orf43, INTS14, EXOG, ARFGAP2, MOCOS, ZFHX4, SLC25A15, MRPS18B, FJX1, PRCC, BIRC5, NCBP2, ERBIN, PDCL3, BCAR3, TDG,
MAU2, MOK, ITCH, ELF1, PMM2, OTULINL, NNMT, RSF1, TJP2, ZNF532, CPSF7, PPP4R1, EP300, DNAJB12, IMPACT, SIM2, WNT5A, VEGFC, KCNN4, USP13, TXNDC15, RBM22, ECPAS, CYP20A1, ZNF672,
ARHGAP19, DAZAP2, SLC61A1, ARAP3, MED6, LCMT2, LAD1, MED24, PBRM1, RABGGTA, POLRMT, NMT1, FAM20B, ANP32B, TOR1AIP1, POLE2, SON, ASB1, ABRAXAS2, SETDB1, COQ9, VPS54, SCO2, RCOR3, NFIB,
RFC3, TMEM80, FBXL5, MIR664B, PARP2, PRMT2, YY1, PSMA2, PHLDA1, ACTMAP, MIR4745, GGPS1, ELF2, KLHL9, SGF29, FZD6, XPOT, NOL11, BICRAL, SLTM, BTN2A1, CCNB2, ASXL1, MFF, CLK4,
AKIP1, CDK5RAP2, FMC1-LUC7L2, DDX17, RCC1, HMBOX1, TFG, OVCA2, FST, CMAS, PTPN12, XBP1, DHX30, TNS3, TBX3, DHX15, HOXC6, RBM7, DEK, AMIGO2, NFU1, TMEM185B, HMGB3, ZNF85, C2CD5,
NCOA2, RBM4B, PLK4, CGGBP1, SRSF6, PEX12, PAGR1, MED18, ZNF33B, E2F5, SCAF11, IFNGR2, MSL2, ZCCHC10, BUB3, PRRC2A, MRPL34, TRIOBP, SPIN2A, LRFN4, CTC-338M12.4, GUCY1A1, PECAM1, SRSF1, ANP32A,
BUB1, CASP7, ZFP64, DUS4L, CEBPG, ZNF282, CCDC51, MTMR4, DNAJC7, ZNF329, ARFGEF1, TTC17, NUP205, TAF7, C1QTNF3, ACTR8, MED12, SIAH1, FASTKD2, HMGB2, CYP1B1, CASP8, NRF1, HNRNPA3, DDX3X,
LARP1, MEPCE, SLC35F2, SNW1, KPNB1, PPIG, RAN, HNRNPH3, CASD1, CSNK2A1, QRSL1, POLDIP3, DDX23, MIS18A, MSH3, DIMT1, MYOF, CHTOP, MRPL16, DPH5, TNFRSF12A, SLC37A1, CXCL8, ARMCX6, HAS2,
DENND4B, CASP6, INTS7, DUS2, TOR1A, SOCS2, NCAPH, TCEAL1, AMPD3, UBE2J1, CXCL6, UMPS, MCM4, SPCS2, REV3L, TRIM5, METTL8, DENND1B, RBM5, MCRS1, KIF23, KLF6, HACL2, KLHL27, LOC101060521,
GSE1, PATZ1, CCND1, BCLAF1, CLCF1, RBL1, UBTF, MRPL15, SEMA4C, PALMD, NPAS2, CTBP2, FAM169A, OTUB2, DCLRE1A, THAP1, TRRAP, ZC3H11A, SMYD5, WDR6, PYROXD1, TMED1, TDP2, SPR, IFIT5,
LYRM2, ABT1, DKK1, RBM25, LPAR1, ADORA2B, MEX3C, SPART, PPP1R9A, IFIT2, ASPM, STT3A, RBMS1, CCDC59, UNC50, RAD51AP1, TOM1L1, C11orf68, ALG5, MTIF2, ST3GAL6, PARPBP, ERLIN1, SNRPD1, ATRX,
UFL1, UTP25, BAG2, RAF1, MPDZ, SMAD4, CDCA3, TTC27, TBK1, NUP50, NFYC, ZNF227, ZNF586, NUBP1, TP53I3, PTHLH, AGA, U2AF1, WTAP, NAE1, TLCD3A, DBF4, RBBP4, ARF6, SNRNP40,
TAF9, PPCDC, WT1, ANAPC13, CSTF1, COG7, ITGBL1, XK, SH3TC2, WDR82, UBL4A, TMEM39B, DOCK10, MLLT11, RAD21, LOC441155, UBQLN2, PDSS2, PUM2, CAND2, ZNF189, PRDM10, PCBP1, MRPL46, CSNK1D,
TP53BP1, TMEM254, ATF7IP, SETMAR, NACC2, ST20-MTHFS, KIF22, ZBTB1, MTHFS, FNTB, RPL10, YARS2, RABEP2, KRIT1, GTSE1, MLPH, PAIP1, TAF5, PSMD11, DUSP4, PHF21A, AP4M1, ARID1A, TMEM131, FOSL1,
TLK2, IL6R, AURKA, TCF25, PHF11, B3GALNT1, ATXN7L3B, PPRC1, CDH11, KMT5B, SLC7A1, ZC3H7A, ZNF562, INHBB, DUSP3, FOXA1, POGK, COMMD10, IL6, RAI14, CENPA, TMOD1, SNORD61, USP46, RCC1L,
EIF5, NR2F2, NDC80, NSMAF, NFKBIA, MTR, COL5A2, COX20, MCM7, ITPKB, GTF2I, PKP3, UTP20, SNX5, NXT2, ARHGAP11A, PLAU, CDC16, ZBED1, MED13, KRCC1, FOXJ2, BRD8, ANAPC10, WDR74,
FZD8, DET1, EIF4E, ASPH, PTER, NUAK1, PLCL2, MDC1, MAGOH, DTWD1, ARSJ, GBX2, MID1, SMPDL3A, THUMPD2, LANCL2, SAFB, USP24, DCPS, MRPL58, FOXA2, OVOL2, MTARC1, JADE2, NUDT2,
MAPRE1, LUC7L2, NOL3, MET, GABPB1, CAMSAP2, SLC19A1, LMAN1, GTF2IRD1, TRIM13, CXCL1, KIF15, NR2C2, KIF18B, DYNC1LI1, NGDN, MPDU1, DRAM1, HTATIP2, LRP8, THG1L, VEZF1, MACROH2A2, ZC3H4, GPER1,
CUTC, BMI1, G0S2, KLHL3, PAF1, NFIC, RIOX2, LMNB1, CUL1, UBXN8, BHLHE40, ERI2, SNORA11D, ZNF165, CDCA8, SNORA56, NACA, POLE3, NUCKS1, USP34, KIF14, ZNF202, MROH7-TTC4, RNF44, RUFY3,
PHTF1, TIAL1, PIGB, ZNF587B, KIF20A, BANP, IL23A, EXD2, UBE3A, CDCA4, CDC27, TACO1, NR1H2, NDUFA6, MZF1, ZNF32, CCNT2, KHNYN, E2F8, ILF3, METTL3, TRIM27, NSMCE4A, RIN2, ASB9,
RRN3, AIP, SIPA1L1, MAGED4B, HEATR3, C1orf174, P2RX5, LPAR2, CDC50B, UNG, ZBED5, DCTN6, CFLAR, SMAGP, ZNF239, IL1B, HNRNPF, PPP2R3C, CDC42SE1, WEE1, TACC2, IL7R, PDGFA, ZNF302, TIMCC,
TCF12, DNA2, NFKB1, ST7, PAX6, THUMPD1, BAZ1A, TM9SF4, HIPK2, ZFX, PTK6, COA7, RPP40, MYD88, COMMD8, MED28, TTC4, METTL1, GTF2H1, GART, HDGFL3, SPIN2B, ADGRG6, QTRT2, ZNF236,
ZNF512B, DKC1, TSEN2, WAC, TFCP2, RAB32, NSD2, HIVEP2, CDKN2C, GTPBP8, NRP1, NRIP1, ZNF384, EXOC5, AKAP8, AMOTL2, GRPR, SMG5, SDHC, C8orf33, TDRD3, ZNF146, PAPOLA, EHBP1, NUP37,
PPAN, FAIM, LIPT1, CEBPD, DCTN4, TMEM35B, TRIM8, HMGXB4, GULP1, MRPS22, SNX4, ZNF322, MAP3K4, PPAN-P2RY11, CAP2, PTPN2, DYRK1A, YAP1, FAR2, PAAF1, ZNF787, ZSCAN31, PDCL3P4, ACOT2, NR2F1,
SPHK1, MRPS35, IBTK, COX10, MCM9, RBM26, ENOX2, CUEDC1, TGIF1, BID, PTPN9, RCAN3, KDELR3, APC, PDE1C, INTS9, ATF1, BPTF, HOXA11, PUF60, DCTD, PABPN1, SOCS5, STAG1, MORF4L1,
TUBGCP3, PRKRIP1, TASOR, ZCCHC8, MTCL2, USP3, ZBTB40, XPO7, MTPAP, INTS6, SNX13, ZSCAN5A, CLIP1, KAT6B, TMEM230, AIMP1, HMGA2, NUP153, ATF5, DICER1, RSRC2, LSM6, TARBP2, BHLHE41, TRAF3IP2,
TMEM168, DEPDC1, SFMBT1, IGF2BP3, HSPE1-MOB4, PRNP, MECP2, GOSR1

Up in PC3 cells (415):
AAMDC, ABAT, ABCB9, ABCG1, ABHD6, ABTB2, ACSL1, ADM, ADRB2, AGFG2, AGR2, AGTPBP1, AGTR1, AHNAK2, AHR, AKAP13, AKIP1, ALAS1, ANGPTL4, ANKRD46, ANOS1, APAF1, APLP2, AQP3, AREG,
ARG2, ARHGAP26, ARHGEF3, ARID5B, ARL4C, ASMTL, ATG101, ATG2A, ATP2B4, ATP6V1A, ATP6V1D, ATP7A, ATP8A1, AVPI1, BAIAP2, BAMBI, BCL6, BDNF, BIRC3, BLVRA, BMAL1, BMERB1, BMP6, BTG1, C2CD2L,
C8orf60, CALR, CBLB, CCDC68, CCN1, CCN2, CCNA1, CCND3, CD55, CDC42EP3, CDK7, CDKN1A, CDKN2D, CDS1, CEP68, CFAP69, CHCHD7, CHKA, CHN2, CHP1, CHST2, CHST7, CITED2, CLDN4, CLIC4,
CLU, COBL, COL6A1, COPA, CORO1A, CPA4, CPM, CRISPLD2, CTH, CXADR, CXCR4, CYB5R1, CYFIP2, DAAM1, DAB2, DDIT4, DENND3, DHRS2, DIPK1A, DLC1, DLX2, DNAJB1, DNAJC12, DNAJC6, DNMT3B,
DOP1A, DPYSL4, DUSP1, DUSP10, DUSP5, DUSP6, DYRK3, EDIL3, EEIG1, EFNA3, EFNB2, EGR2, EHD1, EIF4EBP2, EIF5A2, ELF3, ELOVL4, EMP1, EPAS1, EPHA4, EPHB3, EPPK1, EPS8, EXT1, EXTL2,
F2RL1, FABP4, FAM117A, FAM13A, FBXL18, FBXO3, FDFT1, FLRT3, FN1, FOXO1, FSCN1, FYN, GADD45B, GCA, GCDH, GDE1, GDF15, GEM, GFPT2, GLCE, GLRX, GLS, GMCL1, GMPR, GNAI1,
GOT1, GPRC5A, GPRC5B, GRK5, GTF2B, GUCY1B1, H1-0, H1-10, H2AC7, H3C1, H3C10, H3C11, H3C12, H3C2, H3C3, H3C4, H3C6, H3C7, H3C8, HBEGF, HECTD3, HERC5, HEY1, HIP1R, HIPK1,
HMGA1, HMGCR, HMGCS1, HOXA1, HPCAL1, HSPA1A, HSPA1B, HSPA2, ID2, ID2B, IER5, IGSF3, IL11, IL1RAP, INPP5F, INSIG1, IRF6, IRS2, ISL1, ITPR1, JAG1, JARID2, JUNB, KCNJ2, KCTD5,
KDM4B, KIAA0513, KIAA0930, KIDINS220, KIF13B, KIF5C, KLF4, KLHDC10, KLHL24, KLHL26, LAMP3, LGMN, LIFR, LIMA1, LMCD1, LMNA, LOC100129518, LOC100996792, LOC728392, LPIN1, LRRC1, LSS, LUZP1, LYST, LZTFL1,
MAK, MAP1A, MAP1LC3B, MAP2K3, MAP3K9, MAPKAPK2, MAPRE2, MAPT, MARCHF3, MARK4, MAT2A, MATCAP2, MCTP1, MEF2C, MEGF9, MERTK, MFSD12, MGAT2, MICA, MICB, MIR612, MLF1, MMP1, MMP16, MNAT1,
MOSPD2, MPP1, MRPS31P5, MTUS1, MXI1, MYBL1, NBEA, NCALD, NCOA3, NEAT1, NEBL, NEDD4L, NEDD9, NEU1, NFIL3, NFKBIE, NHERF1, NMT2, NPC1, NR3C2, NR4A1, NR4A2, NRGN, NUAK2, NXF1,
NXN, OASL, OPN3, PALLD, PCDH9, PCYOX1L, PCYT2, PDE4DIP, PDGFRA, PDLIM5, PDPK1, PDZD8, PELI1, PER1, PI4K2A, PIK3CD, PJA2, PKIA, PKP2, PLA2G15, PLA2G4A, PLK2, PLPPR4, PLSCR4, PLXNA3,
PMAIP1, PPL, PREPL, PRKAR2B, PRKCD, PRPH, PTCH1, PTGER2, PTGER4, PTPN1, PXN, RAB11FIP1, RAB31, RAB8B, RAD9A, RAI2, RAP2A, RAP2B, RAPGEF2, RASA4, RASA4B, REPS2, RGCC, RGL1, RGS17,
RGS4, RHOB, RIMS3, RMC1, RND1, RNF24, RPS6KA2, RTN2, SASH1, SAT1, SECISBP2L, SEL1L, SERPINB5, SERPINE1, SERPINE2, SERPINI1, SGPP1, SH3BP5, SH3GL2, SH3GL3, SHROOM2, SIK1, SKI, SLC19A2, SLC25A44,
SLC30A1, SLC66A2, SLC9A1, SLC9A6, SMOX, SNAPC1, SNN, SOD2, SPAG9, SPTSSA, SQLE, SREBF1, SSBP2, ST3GAL5, STARD5, STAT1, STC1, STK17A, STK17B, STOM, STX7, SYBU, SYNE3, SYT1, SYT11,
SYTL2, TACC1, TAGLN3, TAOK3, TBC1D16, TBC1D8, TBPL1, TCN1, TESK2, TGFBR3, THSD1, TIAM1, TJP3, TM4SF1, TMEM47, TNFAIP3, TNIK, TPMT, TPST2, TRAFD1, TRIM36, TRIM62, TRIM9, TUBB2A, TUBB2B,
TUBB4A, TUFT1, TXNIP, ULBP2, VAMP1, WASHC4, WDR19, WDR47, YWHAE, ZCCHC14, ZCCHC24, ZFP36, ZMAT3, ZNF204P, ZNF277

Down in ssMCF7 cells (161):
ACKR3, ADNP, ARID1A, ATP9A, B3GALNT1, BCL3, BCLAF1, BRINP3, CBFA2T3, CCNA2, CCND1, CDKN1B, CNOT2, COIL, CRCP, CREBBP, CTBP1, CTBP2, CTCF, CUX1, CXCL12, CYP1B1, DCPH1, DDX3X, DICER1,
DKK1, ECPAS, ECT2, EIF4A1, EIF4E, EIF5, ERBIN, ERGIC2, ESR1, EXOSC8, FAIM, FAM216A, FMC1-LUC7L2, GALC, GAR1, GATA3, GREB1, GTF2I, HDGFL3, HMGXB4, IGF1R, INHBB, INPP4B, IRS1, IRX5,
JADE2, KAT6B, KEAP1, KMT5B, KPNB1, KRIT1, LARP1, LUC7L2, MAP4K5, MED16, MEPCE, METTL18, MORF4L1, MREG, MSL1, MTA1, MTMR1, MYC, NACC2, NBN, NCOA2, NCOA6, NETO2, NFIB, NFYC,
NIF3L1, NMI, NR2F2, NRIP1, NRP1, NSMAF, NUMA1, PAIP1, PATZ1, PHIP, PLCB4, PNN, PP14571, PRDM10, PRNP, PRP4K, PUM2, PUS1, RAD21, RAD23B, RASGRP1, RBM39, RBPMS, RCHY1, RDX,
REST, RET, RNF6, RPL10, RPRD2, RXRA, SCAF8, SEMA3C, SEMA4C, SENP6, SEPHS1, SET, SETD1B, SETP4, SLC2A10, SLC38A1, SLC6A14, SLTM, SMAD2, SMNDC1, SNORA48, SNORA67, SNORA70, SNORD10, SNW1,
SPDEF, SREK1, SRP72, STAG1, STAG2, STC1, STC2, TASOR, TCERG1, TFDP1, THBS1, TLK1, TMEM185B, TMPO, TOB1, TOPBP1, TOR1AIP1, TP53, TRIM8, TRIP6, TRPS1, TYMS, U2AF2, UBE2J1, UBTF,
UNG, XBP1, YTHDF2, ZBTB1, ZFHX3, ZFP36L2, ZFR, ZHX2, ZMIZ1, ZMYND11, ZZZ3

Up in ssMCF7 cells (33):
TUFT1, RTN2, GRIN1, VCL, SAT1, FYN, DNAJC12, AHNAK2, MMD, RAB29, LIMA1, ADD3, TUBB2A, KIF3A, PDE4A, KIF5C, PPM1E, SERPINI1, NME7, MAN1C1, GTF2B, BNIP3L, CYP46A1, SMIM8, FBXL2,
WDR47, MLF1, BMP7, LOC728392, CYB5R1, DHRS2, GLRX, CORO1A

Compound: trichostatin A
